Set: PROSER2
Species: Homo sapiens
Database: Harmonizome dataset CM4AI KOLF21J CRISPRi Gene Perturbation Atlas
Description: proline and serine rich 2.  (NCBI Entrez Gene Database, 254427)
Set type: gene perturbation
Association: gene-gene perturbation associations by differential expression of gene A following perturbation of gene B
Measurement: gene expression by RNA-seq

Increased expression (275):
RGS8, ZNF99, IL17REL, WFDC1, C1QL4, GRIN3B, IL9R, KRT86, UNC93A, ETNPPL, SLC5A9, SLC5A8, LEP, MPL, TTLL2, CMTM2, HES4, TNNI1, CX3CL1, CELF6, ASCL3, CALHM5, KLHDC1, SMIM36, TPPP2,
ESPNL, UPK1A, AJM1, CHIT1, PAX8, CABS1, EPB42, SHCBP1L, ADAMTSL4-AS2, GABRA4, TMEM191B, C8orf48, UMOD, PVRIG, EZHIP, TRIM15, FGL1, UGT1A8, CIBAR2, MILR1, TMEM272, KRT28, ARHGEF15, BIRC7, LRRC63,
EPCIP, NAA11, IL2RG, SPATA31H1, GALR3, HMX1, PRSS21, SOST, MISP, SHE, TRPV5, DRP2, B3GALT2, ASCC1, OR1L6, OR2AJ1, PSCA, SPATA31F3, GMNC, TWIST1, TEX13D, PCDHGA9, GPR132, PABPC1L2B, STARD6,
PTCHD3, C7orf57, NPFF, RASAL3, CREB3L3, GATA4, GATA3, TBX10, PROP1, OR2T8, CCDC9B, APOBEC3G, TMPRSS6, DYNLT4, XKR3, RTL1, GBP4, ZAN, MIA, SLC22A16, TAS2R5, COL19A1, TSSK4, H1-8, AKR7L,
ZSCAN5B, DUXB, ITPRID1, TMEM273, RLBP1, TLR8, CYP3A4, LIX1, MAL, PTGDR2, DMP1, CCIN, FOXD1, SERPINA10, PITX3, SPATA31A1, SPATA3, CABP7, FBXO39, CLEC7A, ENTPD8, HS3ST6, IL40, P2RX3, CPZ,
KRT17, ZMYND12, FBXO47, GTF2A1L, C20orf144, FAM135B, ZGPAT, GP1BA, TIGD3, KCNS1, KCNS2, KLF1, UBQLNL, HSD17B13, KLHL41, ARR3, KLK15, IL21R, PKDREJ, KCNF1, LRRC43, NPPA, VAX2, SLFN12L, CRTAM,
LYPD5, CDCP2, LGALS14, ERVV-1, FOXG1, CSNK1A1L, MGP, SFTA2, EOMES, TEX29, EVI2A, SLC36A2, LPO, KIF19, OR6B1, PGM5, TGM7, CYP3A43, MESP1, CPA1, FUT3, KBTBD7, CDH17, UBAC2, ZNF534,
PRSS33, TUBAL3, LY6G5C, TRPM8, LRRC38, NCR3, DEFB131B, CERCAM, SLC26A3, TMEM51, RGS16, THUMPD1, MSH3, RDM1, ELOVL4, CAMKK2, MAOB, GPRIN2, BFAR, DPP6, H2AC25, DNAI7, OR2A5, SIAH3, MME,
LMNB2, ABLIM3, RIN3, IL7, VDAC3, TACR3, C8orf88, ZNF780A, SPPL2A, UTF1, PTPN18, KCNG3, RNF144A, IFI27L1, NAALAD2, TMUB2, FZD3, TMEM39A, ANXA6, KHDC4, FASTKD1, POLK, HS3ST1, GTF2A1, ITPRID2,
TMEM250, MEIOC, PGAP4, CTSD, EHD1, DDX27, RASA3, IMPA1, DMAC2, MED12, SNRPB2, CCDC38, MARCHF10, SULT6B1, FBXW10B, KCND3, ZIC1, PIWIL2, ZNF449, RGL4, CBFA2T3, LRRTM2, OR2F1, DYDC2, CSNK1G3,
EPHB1, CCDC141, MPV17L, SUCLG1, LIN9, EEF2K, LIPT2-AS1, TANGO6, KLHDC10, USP33, CREB1, CABLES2, MFSD1, SPAG16, PYCR2, CPNE9, PRIMPOL, TMEM276, SMIM12, FGF14, ARHGEF10L, MPDZ, FAM90A1, SGMS2, KIAA1191

Decreased expression (134):
LYG2, ZNF446, CCDC121, KCNAB1, LOC122526780, FBXL22, CEBPA, NHLH1, GPD1, TMEM213, C9orf43, ERICH6, PATE2, EYA4, SOWAHD, MT1M, MST1, PRSS57, STAB1, ZNF524, SPATA22, SACK1A, DUSP10, CDC45, IRF8,
ERVFRD-1, ZNF236, BHLHE40, PARP10, TFEC, MYOT, MMP26, WNT9B, FAM161B, BTLA, ART1, TTC29, HSD17B2, SAMD7, EMILIN1, CASQ1, SIGLEC15, HTR1B, PI15, AQP4, NOTCH4, GSTA4, DNAI1, GADD45B, FAM50B,
COQ8B, LRRC20, DSC3, TFAP2E, ATOSB, TMEM160, NUCB2, CMTM1, LYG1, SULT1C2, GABRQ, ATN1, SAE1, RNF208, IGF2BP3, SMAP1, GAP43, IDH2, LPGAT1, ARHGEF12, GNPTAB, SPESP1, KCP, CTSB, CDYL2,
PPP4R3A, CKMT1A, MAN2B1, MAPK9, PIN4, DISP2, NTN4, ENPP4, PLSCR4, ZFHX2, STAT3, CYP7B1, CCDC85B, TP53BP2, PROCA1, CFD, CD151, RAP1B, FCSK, DCDC2B, SHLD3, GFRA1, JAM2, INTS4, ST7L,
ABCF2, FOXO3B, SLC20A1, UNC5CL, RNASEK, PLEKHG3, REC114, DPPA3, ELP1, CER1, TDP2, CLDN15, HYCC2, BPHL, MASTL, VKORC1L1, CNOT6L, CTTN, SELENOO, MXD4, HYAL1, NAPG, NAA25, SCML2, FAM13C,
ALOX12B, TSPAN2, FABP6, TEX30, EML5, TRMU, KIAA0040, RREB1, ATP1B1
